# BRD-K69840402

Organism: Homo sapiens
Source: Harmonizome dataset LINCS L1000 CMAP Chemical Perturbation Consensus Signatures
Set type: small molecule perturbation
Association: gene-small molecule associations by differential expression of gene following small molecule perturbation
Measurement: gene expression by L1000 assay

Increased expression (294):
PEX2 BLTP2 SIRT6 PIK3C2B FAM153A NCR2 LYVE1 SSTR3 PPP6R1 MYB ILKAP TMEM143 KIFC1 SUPT5H MARCO SEC62 SMCP NIPAL2 ABCA12 ABCA3 BRD7 ZNF286A PTPN6 TAAR5 CHD4
MXD3 TNK2 SFTPC CEP131 AMH DAPP1 MED1 PRG3 PKMYT1 TAOK1 ADH1B IL17RA TMED9 SART1 SCUBE3 NTSR2 SSTR4 DNAH6 CCNP MOGAT2 GPRIN2 HSF1 LRCH4 GH2 USH1C
OR3A3 OAZ2 LAMTOR2 DNAJA4 AAAS UGT2B15 PPIG IL6R PODNL1 PRORP DIPK2B GRPR SNF8 SLC38A1 LGALS9 UBN1 AMHR2 RASL10A CXXC1 UBQLN4 OR2C1 LIG1 LDB1 TUT1 CSNK2A2
RECQL4 CBL RETSAT FDXR CCT3 SLC25A28 CHST5 PRRC1 PRRC2A POLG BAZ2A SLC67A1-AS SCAMP2 ZNF221 PRR11 BLMH ENGASE TNRC6B MAP4K1 GIT1 CLN8 IL19 SGTA RUNDC3A DOHH
XRCC3 DCAF7 ZNF160 CGREF1 ETV5 MYDGF PSMD1 LRRC36 DOK2 RDH5 GAA SNRPA OXTR MFSD11 CACNB1 INCENP SMARCD2 CTSD ABCA7 HAUS2 C7 PAPSS2 PDCD1 MAN2B1 SP100
TPP1 FGF23 ZNF446 SDC3 HNRNPA0 TYK2 GNAI2 COL17A1 ARMC7 FCHO1 WIPF2 FOXL2 TEX2 GTF2H3 EPS8L3 LMTK2 B4GAT1 SYT13 TCOF1 DHX38 PARD6A CEP250 SLC26A6 RIMBP2 CETP
AVPR1B PRODH SDK2 LRRC41 SYK LHX6 LINC00623 SYPL1 AKR1A1 CLPTM1 GNB3 GINS4 CHST4 PRSS21 MMP28 CLEC1B POLR1B DNAI1 DRC4 BRD2 FBXW12 IL1RAPL2 PNPLA2 KRTAP5-8 TEDC2
FAM163A CDX1 RHOG ACACB UTY TARS2 ALPK1 CDK5RAP1 SUMO1 C1orf35 FOXN2 SUGP1 ERN2 CDK2AP2 RIGI ZIM2 USP29 NOS1AP STX16 SNRNP70 ZNF701 SHBG NUDC ISOC1 CCDC9
LUZP4 P4HB HEXA SLC35E2B GPR137 ZNF205 PUM1 MAP1S WDR26 CETN1 SYNGR2 ZNF665 ARHGEF1 HMX1 CLCN7 ZNF281 THRB RAB5C GP6 ASF1B CLEC4M DHRS9 WT1-AS GPBP1L1 JAK3
PDE6A PRDM12 DDX3Y SREBF2 GPX4 PA2G4 MYBL2 IFIH1 FAM222B RAB21 RASA4 SREBF1 SGK2 TUBA4B ASIC2 DNAH2 CTDP1 SV2A SLC9A8 VAV1 CHRNG LILRB5 HECTD3 PSPN MKI67
AGER TMEM53 FLRT1 ZNF611 SUPT6H PTAFR OR10J1 CHAT MICAL1 SFXN3 HIPK2 AMBRA1 HHLA1 DBF4B RAD54L2 PLA2G2D PLA2G2F SLC46A3 UBXN7 HCFC1 SCD KCNJ5 PLXNB3 CDH17 PDIA3
XRCC2 TIMP2 VEZT CPT1A MMP24 C6 FRMD4A FLAD1 MLEC IFNA14 TCP11 ATP6V0D1 LRRFIP1 IGSF9B CCNF RAB3A CDK12 U2AF1 UGT2B17

Decreased expression (259):
MAL, LYPD3, TRPC1, TMEM267, EIF4E, RRP15, SLC25A13, APOBEC3B, NXN, BRIX1, NCKAP1, NKX3-1, QTMAN, PAK1IP1, MAGI2, PCNX4, ANAPC13, PAPPA2, GABRG2, TASP1, CPLANE1, FZD1, RIT2, RPL23AP7, CCDC92,
UGGT2, MATN3, CEP290, PGGHG, KLF12, PARN, DCAF17, ZNF518A, SCN1A, MAP2K4, CRISPLD2, C9orf40, ZFX, MXRA8, HES1, COL4A1, TACSTD2, NUDT4, PLEKHA5, DIMT1, URB1, SNCAIP, SLC22A4, ADGRA3, TRDMT1,
CD244, SOCS5, CLDN4, SSX1, PPP4R3B, SMAD7, GPR65, PTGES, TLE2, GPN1, NCBP3, MINDY3, SH3GL2, RCOR3, GRSF1, GBP1, TENM1, PSMB9, PDS5B, ACP3, ZNF202, ZNF37BP, FERMT2, KAZALD1, MAP4K3,
AP1AR, FZD7, KLHL23, S100A12, BLTP3B, WIPF1, KLK3, SAMD4A, GCFC2, ACOX3, ARHGAP12, PHF11, ATF1, RCBTB2, BACE2, ZNF236, GPRC5C, SEPTIN10, TBC1D19, CHMP3, SMC5, NOC3L, PDE4D, FUBP3, KLK2,
HDDC2, UBL3, RASAL2, CRIP1, GZMH, MCF2, BTBD8, DTWD1, OBI1, NABP1, TMA16, AMD1, C3orf18, MAGEA4, ARB2A, METTL9, KLRF1, ZIC1, CRY1, NID2, GUF1, TRAT1, EDNRA, GALNT1, MAP4K5,
KAZN, FHIT, UPK3A, APC, STAG1, TRPC4, SRPK2, FBXL4, CA10, PIGB, ZBTB10, PYGO1, EXOG, ABCA11P, APPL1, SENP7, CD247, PHYH, TAC1, SOD2, GZMA, CKAP4, DENND1A, CDH18, LDLRAD4,
FERRY3, SUB1, INPP4A, CYP7A1, DLEU1, PLBD1, LOXL2, B3GALNT1, CSTA, EIF2AK3, CRTAM, PXDC1, ZFYVE16, TBC1D9, RAB33B, HMGN2, S100P, TMEM268, MEAK7, EXTL2, ERCC8, STAM, ACTR3, KCNAB1, ZNF468,
ARHGAP6, MAGEA12, THNSL1, RABEPK, IRF1, COCH, WDR3, LARS2, ZNF239, KERA, TRMT13, ADAM22, SLC14A1, ECM2, YRDC, RRN3, NAA50, PRKD1, VEGFA, LYRM4, PDX1, POLR3F, ZNF692, SKI, IPO5,
METTL22, SRSF3, EHBP1, PTPRG, LIN7A, KL, TNMD, RPS6KC1, AIMP1, FABP5, CALCA, SMUG1, SMS, CHST2, DRC8, BMI1, ADGRL4, SEC61A2, MAGEA3, ARG2, STK39, INTS3, BANK1, KCMF1, ITK,
MGAM, CD7, ROCK2, HERC3, YAP1, TTC27, ZNF280D, ZNF43, SLC25A16, BASP1, RAB7A, MOCOS, FZD5, CHST11, SLC25A12, OTULINL, CACNA1G, MLH3, RABGAP1L, NCOA1, GAS2, ENTPD4, AIRIM, BMPR1B, TAX1BP3,
RNASEH2B, GLRX2, PTPRD, PENK, THPO, ADAMTS2, ZNHIT6, AGTPBP1, EIF2B1
